CPC014 A375 6H-BRD-U43867373-10.0
Homo sapiens, Enrichr library LINCS L1000 Chem Pert

Set type: genes differentially expressed after treatment with a drug or compound
Resource: https://clue.io/

Up-regulated or higher (98):
- ABI2 (abl interactor 2)
- AGO2 (argonaute RISC catalytic component 2)
- AGRN (agrin)
- AKAP13 (A-kinase anchoring protein 13)
- AKR1C3 (aldo-keto reductase family 1 member C3)
- APRT (adenine phosphoribosyltransferase)
- ARAP2 (ArfGAP with RhoGAP domain, ankyrin repeat and PH domain 2)
- ARID5B (AT-rich interaction domain 5B)
- ASPA (aspartoacylase)
- ASRGL1 (asparaginase and isoaspartyl peptidase 1)
- ATP2A3 (ATPase sarcoplasmic/endoplasmic reticulum Ca2+ transporting 3)
- ATP2B2 (ATPase plasma membrane Ca2+ transporting 2)
- ATP2C1 (ATPase secretory pathway Ca2+ transporting 1)
- BAZ2A (bromodomain adjacent to zinc finger domain 2A)
- BTNL2 (butyrophilin like 2)
- C2CD5 (C2 calcium dependent domain containing 5)
- CBLL1 (Cbl proto-oncogene like 1)
- CCNC (cyclin C)
- CDC14A (cell division cycle 14A)
- CDC27 (cell division cycle 27)
- CELF2 (CUGBP Elav-like family member 2)
- CEP76 (centrosomal protein 76)
- CHD3 (chromodomain helicase DNA binding protein 3)
- COA1 (cytochrome c oxidase assembly factor 1)
- COX7A2 (cytochrome c oxidase subunit 7A2)
- CPD (carboxypeptidase D)
- DCAF11 (DDB1 and CUL4 associated factor 11)
- DCUN1D4 (defective in cullin neddylation 1 domain containing 4)
- DNAJB5 (DnaJ heat shock protein family (Hsp40) member B5)
- DPYD (dihydropyrimidine dehydrogenase)
- DSP (desmoplakin)
- EHD2 (EH domain containing 2)
- ELK4 (ETS transcription factor ELK4)
- EPS15 (epidermal growth factor receptor pathway substrate 15)
- ERG28 (ergosterol biosynthesis 28 homolog)
- FBXL12 (F-box and leucine rich repeat protein 12)
- GFPT1 (glutamine--fructose-6-phosphate transaminase 1)
- GTF2H2B (general transcription factor IIH subunit 2B (pseudogene))
- HHEX (hematopoietically expressed homeobox)
- HSPA13 (heat shock protein family A (Hsp70) member 13)
- HSPA8 (heat shock protein family A (Hsp70) member 8)
- IL17RC (interleukin 17 receptor C)
- IL6ST (interleukin 6 cytokine family signal transducer)
- ITCH (itchy E3 ubiquitin protein ligase)
- ITM2B (integral membrane protein 2B)
- JUN (Jun proto-oncogene, AP-1 transcription factor subunit)
- KAT7 (lysine acetyltransferase 7)
- KCND3 (potassium voltage-gated channel subfamily D member 3)
- KCNK7 (potassium two pore domain channel subfamily K member 7)
- KCNMA1 (potassium calcium-activated channel subfamily M alpha 1)
- KDM4C (lysine demethylase 4C)
- KHDRBS3 (KH RNA binding domain containing, signal transduction associated 3)
- KIF22 (kinesin family member 22)
- KIF2A (kinesin family member 2A)
- KIF5B (kinesin family member 5B)
- KXD1 (KxDL motif containing 1)
- L1CAM (L1 cell adhesion molecule)
- LHCGR (luteinizing hormone/choriogonadotropin receptor)
- MNAT1 (MNAT1 component of CDK activating kinase)
- MTA2 (metastasis associated 1 family member 2)
- NOTCH1 (notch receptor 1)
- NPM1 (nucleophosmin 1)
- NPM3 (nucleophosmin/nucleoplasmin 3)
- NPRL3 (NPR3 like, GATOR1 complex subunit)
- NR0B1 (nuclear receptor subfamily 0 group B member 1)
- NR0B2 (nuclear receptor subfamily 0 group B member 2)
- NR4A3 (nuclear receptor subfamily 4 group A member 3)
- OXCT1 (3-oxoacid CoA-transferase 1)
- PLP1 (proteolipid protein 1)
- PLS3 (plastin 3)
- PLSCR2 (phospholipid scramblase 2)
- PLSCR4 (phospholipid scramblase 4)
- PLXDC1 (plexin domain containing 1)
- POLR3F (RNA polymerase III subunit F)
- PRY (PTPN13 like Y-linked)
- PTK2B (protein tyrosine kinase 2 beta)
- RFPL2 (ret finger protein like 2)
- RFX1 (regulatory factor X1)
- SEC63 (SEC63 protein translocation regulator)
- SLC29A1 (solute carrier family 29 member 1 (Augustine blood group))
- SLC30A10 (solute carrier family 30 member 10)
- SNAPC3 (small nuclear RNA activating complex polypeptide 3)
- SOD2 (superoxide dismutase 2)
- SOS2 (SOS Ras/Rho guanine nucleotide exchange factor 2)
- SPINK2 (serine peptidase inhibitor Kazal type 2)
- SPPL2B (signal peptide peptidase like 2B)
- SQLE (squalene epoxidase)
- SRC (SRC proto-oncogene, non-receptor tyrosine kinase)
- SRGN (serglycin)
- SYK (spleen associated tyrosine kinase)
- TADA3 (transcriptional adaptor 3)
- TMT1A (thiol methyltransferase 1A)
- TNFRSF25 (TNF receptor superfamily member 25)
- TRAM2 (translocation associated membrane protein 2)
- TRIM13 (tripartite motif containing 13)
- WASHC3 (WASH complex subunit 3)
- WWOX (WW domain containing oxidoreductase)
- ZNF329 (zinc finger protein 329)

Down-regulated or lower (56):
- DRAM1 (DNA damage regulated autophagy modulator 1)
- CPOX (coproporphyrinogen oxidase)
- NPAS2 (neuronal PAS domain protein 2)
- ALDH7A1 (aldehyde dehydrogenase 7 family member A1)
- APBB2 (amyloid beta precursor protein binding family B member 2)
- GGA2 (golgi associated, gamma adaptin ear containing, ARF binding protein 2)
- CA4 (carbonic anhydrase 4)
- ADAMTS8 (ADAM metallopeptidase with thrombospondin type 1 motif 8)
- ARL4D (ARF like GTPase 4D)
- NABP2 (nucleic acid binding protein 2)
- CEP72 (centrosomal protein 72)
- AKT1 (AKT serine/threonine kinase 1)
- CNOT6 (CCR4-NOT transcription complex subunit 6)
- FBLN1 (fibulin 1)
- AOX1 (aldehyde oxidase 1)
- HIPK3 (homeodomain interacting protein kinase 3)
- COMMD8 (COMM domain containing 8)
- CDKN2D (cyclin dependent kinase inhibitor 2D)
- NUP160 (nucleoporin 160)
- DSN1 (DSN1 component of MIS12 kinetochore complex)
- EIF2B3 (eukaryotic translation initiation factor 2B subunit gamma)
- MBNL1 (muscleblind like splicing regulator 1)
- CAPN10 (calpain 10)
- ZXDB (zinc finger X-linked duplicated B)
- EHD3 (EH domain containing 3)
- CTBP2 (C-terminal binding protein 2)
- ERLIN1 (ER lipid raft associated 1)
- DTX2 (deltex E3 ubiquitin ligase 2)
- HDAC6 (histone deacetylase 6)
- MTERF3 (mitochondrial transcription termination factor 3)
- CALM1 (calmodulin 1)
- SH3BP5 (SH3 domain binding protein 5)
- CPNE6 (copine 6)
- GJB5 (gap junction protein beta 5)
- CDC42EP4 (CDC42 effector protein 4)
- FAM149B1 (family with sequence similarity 149 member B1)
- LINC01565 (long independently transcribed non-coding RNA 1565)
- VIPAS39 (VPS33B interacting protein, apical-basolateral polarity regulator, spe-39 homolog)
- DCLK1 (doublecortin like kinase 1)
- ABCC5 (ATP binding cassette subfamily C member 5)
- BBIP1 (BBSome interacting protein 1)
- ITGB3BP (integrin subunit beta 3 binding protein)
- CARMIL1 (capping protein regulator and myosin 1 linker 1)
- ALX3 (ALX homeobox 3)
- ACSBG1 (acyl-CoA synthetase bubblegum family member 1)
- HBB (hemoglobin subunit beta)
- H2BC8 (H2B clustered histone 8)
- TCL6 (T cell leukemia/lymphoma 6)
- ARHGAP25 (Rho GTPase activating protein 25)
- RUVBL1 (RuvB like AAA ATPase 1)
- ASAP3 (ArfGAP with SH3 domain, ankyrin repeat and PH domain 3)
- ITGB4 (integrin subunit beta 4)
- HCN2 (hyperpolarization activated cyclic nucleotide gated potassium and sodium channel 2)
- PTPN1 (protein tyrosine phosphatase non-receptor type 1)
- HLA-DMA (major histocompatibility complex, class II, DM alpha)
- ARID1A (AT-rich interaction domain 1A)
